KIDINS220
Homo sapiens, CM4AI KOLF21J CRISPRi Gene Perturbation Atlas, Harmonizome

Up-regulated genes (228):
ADCY4, ADGRD1, ADNP, AHCYL2, ALPK1, AMN, ANKRD33, ANXA13, ART1, ART3, B3GNT3, BCO1, BCO2, BNIP5, C16orf86, CABCOCO1, CALML6, CATSPERH, CATSPERQ, CCDC34, CCDC62, CD68, CD8B, CDCA3, CDH17,
CDKN2A, CEBPA, CHRNB4, CIMAP1B, CIMIP4, CISH, CKLF, CLDN34, CLPSL1, CMTM5, CNGB1, COBL, COL17A1, CRYBB3, CSF1R, CXCL16, CYP27B1, CYP4F8, DEPDC5, DEXI, DHX16, DKK3, DMBX1, DMRT1, DPP10,
DUSP15, DUSP16, EBF2, EBF4, EFCC1, EGR2, EPHX4, FAM167B, FAM3D, FETUB, FIMP1, FITM1, FOXC1, FOXN4, FPR1, FZD4, GAB2, GALP, GARIN1A, GATA4, GCK, GET4, GIPC3, GLB1L, GMFG,
GMPR, GPR151, GPRASP1, GPX5, GRM2, GRM7, GTF3C6, HAND1, HBZ, HCN2, HLA-G, HMGA1, HMGCLL1, HNF4A, HRC, IFI16, IL10RA, IL11, IL17D, IL17REL, IL22RA1, IL5RA, IQCC, IRF4, IRF8,
ITGB3, ITLN2, JMJD8, JOSD1, JSRP1, KCNC2, KCNJ2, KCNK5, KCNMB1, KLF3, KRTAP13-4, LEF1, LGALS7B, LPIN3, LRRC36, LRRC38, LRRC42, LRRC43, LRRIQ4, LYPD4, MAGED1, MALT1, MAP3K19, MARCOL, MICAL3,
MMAA, MRPL38, MRPL53, MTMR11, MUC6, NCAPH, NGF, NIM1K, NME5, NPFFR1, NPIPA8, NR2C2AP, NUDT18, OCM2, OR13G1, OR1B1, OR51B5, OR52K1, OR56B2, OR7A17, OXGR1, P2RX2, PCDHB11, PCDHB15, PCDHB7,
PDSS1, PELP1, PI15, PKHD1L1, PLA2G10, PNMA6A, PNMA8C, PNPLA1, PPP1R14C, PPP1R3G, PROX2, PRSS36, PRSS55, PRTN3, PSG9, RAB6D, RABEPK, RAD54B, RAG2, RASA4B, RASD1, RGPD5, RIBC1, RP1, RPTOR,
RSPH10B, RTBDN, RTN1, RUFY4, S100A1, S100G, S100Z, SCAMP3, SDR16C5, SDS, SEC62, SEMA4A, SFTPD, SGCA, SHOX, SLC22A16, SLC22A8, SLC25A15, SLC51B, SLC5A2, SLCO1C1, SLX4IP, SNAP91, SPANXC, SPMIP10,
SPNS2, SPON1, STXBP5, STXBP5L, STYK1, SULT6B1, SYMPK, TAS2R30, TCAIM, TEKTIP1, TMED6, TMEM132D, TMEM235, TMEM82, TNR, TPPP, TRIM15, TRIM17, TRIM52, TSPAN33, TXLNB, UPK1B, VAV1, VWA3A, ZFP28,
ZKSCAN4, ZNF285, ZNF444
